# Oxaprozin_HS-578T

Organism: Homo sapiens
Source: Harmonizome dataset Tahoe Therapeutics Tahoe 100M Perturbation Atlas
Set type: drug perturbation
Association: gene-drug perturbation associations by differential expression of gene following drug perturbation
Measurement: gene expression by RNA-seq

Oxaprozin perturbation in HS-578T cell line (Tahoe Therapeutics)

Increased expression (100):
ATP13A3, CXCL8, GOLGA4, STC1, NDRG1, CADM1, CAMTA1, NAMPT, ELL2, ARRDC3, ADAM17, TFG, HSPA5, YWHAZ, USP3, UBA6, ZNF292, KMT2E, RASA2, OGA, B2M, PABPC1, TM4SF1, TNKS, SPAG9,
GNAI3, BIRC6, KMT2C, HSP90AB1, PPP2R2A, PDE8A, PJA2, ZFAND3, FMNL2, RLF, ESYT2, MARCHF6, TMEM165, KLF7, RAB6A, MT2A, SQLE, HYCC1, TNFRSF10B, POSTN, HIP1, DNAJC1, COG5, CSDE1, TRAM1,
RBPJ, MRTFA, PCBP2, GRID1, PRRC2C, TMEM158, AP3B1, MBOAT2, ITGB1, ANKRD11, P4HA1, ZNF148, RIOK3, MALT1, TNIP1, CBFA2T2, CHD1, FOSL1, XPO1, PNISR, SP3, FOXJ3, KDM7A, NKTR, KIF1B,
SUCO, FBXO42, ATP11B, SKIC3, CAPZA1, ICAM1, RNF19A, SRP54, TMEM41B, MMAB, SMG1, AGFG1, HELZ, ITCH, KDM2A, ADM, RIPK2, WDR45B, RBM39, FXR1, CLINT1, RABGEF1, MLF1, CALM1, RNF24

Decreased expression (100):
- IGFBP3 (insulin like growth factor binding protein 3)
- FN1 (fibronectin 1)
- COL6A3 (collagen type VI alpha 3 chain)
- CDH13 (cadherin 13)
- FBN1 (fibrillin 1)
- EXT1 (exostosin glycosyltransferase 1)
- PLOD2 (procollagen-lysine,2-oxoglutarate 5-dioxygenase 2)
- COL1A1 (collagen type I alpha 1 chain)
- PSD3 (pleckstrin and Sec7 domain containing 3)
- GLIS3 (GLIS family zinc finger 3)
- CALD1 (caldesmon 1)
- NKAIN3 (sodium/potassium transporting ATPase interacting 3)
- ASPH (aspartate beta-hydroxylase)
- COL5A1 (collagen type V alpha 1 chain)
- SEMA5A (semaphorin 5A)
- VIM (vimentin)
- TIMP3 (TIMP metallopeptidase inhibitor 3)
- VCL (vinculin)
- ADAMTS6 (ADAM metallopeptidase with thrombospondin type 1 motif 6)
- TMSB10 (thymosin beta 10)
- TRPS1 (transcriptional repressor GATA binding 1)
- DPYD (dihydropyrimidine dehydrogenase)
- ZBTB20 (zinc finger and BTB domain containing 20)
- HMGA2 (high mobility group AT-hook 2)
- DST (dystonin)
- PDLIM5 (PDZ and LIM domain 5)
- DCBLD2 (discoidin, CUB and LCCL domain containing 2)
- VCAN (versican)
- CNTN5 (contactin 5)
- AHNAK (AHNAK nucleoprotein)
- GBE1 (1,4-alpha-glucan branching enzyme 1)
- TGFBI (transforming growth factor beta induced)
- LAMC1 (laminin subunit gamma 1)
- CD44 (CD44 molecule (IN blood group))
- MYH9 (myosin heavy chain 9)
- MBNL1 (muscleblind like splicing regulator 1)
- LPP (LIM domain containing preferred translocation partner in lipoma)
- COL6A1 (collagen type VI alpha 1 chain)
- PDE3A (phosphodiesterase 3A)
- FNDC3B (fibronectin type III domain containing 3B)
- PALLD (palladin, cytoskeletal associated protein)
- ALCAM (activated leukocyte cell adhesion molecule)
- ABI3BP (ABI family member 3 binding protein)
- RBMS3 (RNA binding motif single stranded interacting protein 3)
- COL7A1 (collagen type VII alpha 1 chain)
- MAP1B (microtubule associated protein 1B)
- EGFR (epidermal growth factor receptor)
- ACTG1 (actin gamma 1)
- COL6A2 (collagen type VI alpha 2 chain)
- LOX (lysyl oxidase)
- NREP (neuronal regeneration related protein)
- PDE4D (phosphodiesterase 4D)
- MARCKS (myristoylated alanine rich protein kinase C substrate)
- COL1A2 (collagen type I alpha 2 chain)
- SDC2 (syndecan 2)
- ITPR1 (inositol 1,4,5-trisphosphate receptor type 1)
- WWTR1 (WW domain containing transcription regulator 1)
- INHBA (inhibin subunit beta A)
- ITPR2 (inositol 1,4,5-trisphosphate receptor type 2)
- NABP1 (nucleic acid binding protein 1)
- ZFPM2 (zinc finger protein, FOG family member 2)
- NALF1 (NALCN channel auxiliary factor 1)
- FOXP1 (forkhead box P1)
- PLCB1 (phospholipase C beta 1)
- ATXN1 (ataxin 1)
- DGKI (diacylglycerol kinase iota)
- PFKFB4 (6-phosphofructo-2-kinase/fructose-2,6-biphosphatase 4)
- EPHB1 (EPH receptor B1)
- HDAC9 (histone deacetylase 9)
- FTL (ferritin light chain)
- NEK10 (NIMA related kinase 10)
- SLC4A7 (solute carrier family 4 member 7)
- GOLGB1 (golgin B1)
- NAV1 (neuron navigator 1)
- ZSWIM6 (zinc finger SWIM-type containing 6)
- MACF1 (microtubule actin crosslinking factor 1)
- ZBTB38 (zinc finger and BTB domain containing 38)
- VEGFA (vascular endothelial growth factor A)
- RRBP1 (ribosome binding protein 1)
- CUX1 (cut like homeobox 1)
- INTS6 (integrator complex subunit 6)
- TPM1 (tropomyosin 1)
- EBF1 (EBF transcription factor 1)
- EGR1 (early growth response 1)
- PALM2AKAP2 (PALM2 and AKAP2 fusion)
- RIGI (RNA sensor RIG-I)
- SUPT3H (SPT3 homolog, SAGA and STAGA complex component)
- PRSS23 (serine protease 23)
- COL8A1 (collagen type VIII alpha 1 chain)
- SQSTM1 (sequestosome 1)
- FRMD4A (FERM domain containing 4A)
- ANKRD28 (ankyrin repeat domain 28)
- ADAM12 (ADAM metallopeptidase domain 12)
- MICAL2 (microtubule associated monooxygenase, calponin and LIM domain containing 2)
- RUNX1 (RUNX family transcription factor 1)
- MAGI2 (membrane associated guanylate kinase, WW and PDZ domain containing 2)
- HMCN1 (hemicentin 1)
- EXOC4 (exocyst complex component 4)
- MAML2 (mastermind like transcriptional coactivator 2)
- CDK6 (cyclin dependent kinase 6)
